Organism: Homo sapiens
Source: Harmonizome dataset PerturbAtlas Signatures of Differentially Expressed Genes for Gene Perturbations
Set type: gene perturbation
Association: gene-gene perturbation associations by differential expression of gene A following perturbation of gene B
Measurement: gene expression by RNA-seq

Increased expression (100):
- MAT2A (methionine adenosyltransferase 2A)
- INHBE (inhibin subunit beta E)
- TPT1 (tumor protein, translationally-controlled 1)
- MRPS12 (mitochondrial ribosomal protein S12)
- RPL17 (ribosomal protein L17)
- RPL34 (ribosomal protein L34)
- RPL35A (ribosomal protein L35a)
- RPS27A (ribosomal protein S27a)
- RPS24 (ribosomal protein S24)
- PSAT1 (phosphoserine aminotransferase 1)
- SNRPF (small nuclear ribonucleoprotein polypeptide F)
- RPL24 (ribosomal protein L24)
- RPS29 (ribosomal protein S29)
- RPL5 (ribosomal protein L5)
- NPTN (neuroplastin)
- CCNB1IP1 (cyclin B1 interacting protein 1)
- RPS21 (ribosomal protein S21)
- RPL37 (ribosomal protein L37)
- RPL31 (ribosomal protein L31)
- CCT5 (chaperonin containing TCP1 subunit 5)
- EEF1B2 (eukaryotic translation elongation factor 1 beta 2)
- RPL32 (ribosomal protein L32)
- EIF2S3 (eukaryotic translation initiation factor 2 subunit gamma)
- TMSB4X (thymosin beta 4 X-linked)
- SLIRP (SRA stem-loop interacting RNA binding protein)
- RPL22L1 (ribosomal protein L22 like 1)
- RPS7 (ribosomal protein S7)
- WARS1 (tryptophanyl-tRNA synthetase 1)
- BFAR (bifunctional apoptosis regulator)
- ANXA7 (annexin A7)
- HSD17B4 (hydroxysteroid 17-beta dehydrogenase 4)
- HSPA9 (heat shock protein family A (Hsp70) member 9)
- NDUFA6 (NADH:ubiquinone oxidoreductase subunit A6)
- SARS1 (seryl-tRNA synthetase 1)
- RPL38 (ribosomal protein L38)
- ATF4 (activating transcription factor 4)
- MTHFD2 (methylenetetrahydrofolate dehydrogenase (NADP+ dependent) 2, methenyltetrahydrofolate cyclohydrolase)
- ATP5F1E (ATP synthase F1 subunit epsilon)
- BEX1 (brain expressed X-linked 1)
- RPL11 (ribosomal protein L11)
- RPL30 (ribosomal protein L30)
- EIF3M (eukaryotic translation initiation factor 3 subunit M)
- CLNS1A (chloride nucleotide-sensitive channel 1A)
- SRSF3 (serine and arginine rich splicing factor 3)
- LSG1 (large 60S subunit nuclear export GTPase 1)
- NOP10 (NOP10 ribonucleoprotein)
- RPL14 (ribosomal protein L14)
- RPS25 (ribosomal protein S25)
- RPL28 (ribosomal protein L28)
- MRPS28 (mitochondrial ribosomal protein S28)
- RPL12 (ribosomal protein L12)
- RPS3A (ribosomal protein S3A)
- DNAJC19 (DnaJ heat shock protein family (Hsp40) member C19)
- RPL27 (ribosomal protein L27)
- RPL37A (ribosomal protein L37a)
- RPS20 (ribosomal protein S20)
- TSR1 (TSR1 ribosome maturation factor)
- RPL39 (ribosomal protein L39)
- RGS16 (regulator of G protein signaling 16)
- OAT (ornithine aminotransferase)
- TTC5 (tetratricopeptide repeat domain 5)
- RPS23 (ribosomal protein S23)
- SNRPD1 (small nuclear ribonucleoprotein D1 polypeptide)
- DYNLT1 (dynein light chain Tctex-type 1)
- PLIN2 (perilipin 2)
- PSMD7 (proteasome 26S subunit, non-ATPase 7)
- RPL19 (ribosomal protein L19)
- SNX12 (sorting nexin 12)
- CHCHD3 (coiled-coil-helix-coiled-coil-helix domain containing 3)
- RPS4X (ribosomal protein S4 X-linked)
- ATP5MK (ATP synthase membrane subunit k)
- RHOH (ras homolog family member H)
- UQCRH (ubiquinol-cytochrome c reductase hinge protein)
- PRSS8 (serine protease 8)
- S100A11 (S100 calcium binding protein A11)
- RBM3 (RNA binding motif protein 3)
- EIF1B (eukaryotic translation initiation factor 1B)
- ATP6V1G1 (ATPase H+ transporting V1 subunit G1)
- UTP6 (UTP6 small subunit processome component)
- RPL6 (ribosomal protein L6)
- COX7C (cytochrome c oxidase subunit 7C)
- CTSC (cathepsin C)
- RPL4 (ribosomal protein L4)
- HNRNPF (heterogeneous nuclear ribonucleoprotein F)
- DKC1 (dyskerin pseudouridine synthase 1)
- HNRNPA1 (heterogeneous nuclear ribonucleoprotein A1)
- DDX6 (DEAD-box helicase 6)
- ARRB1 (arrestin beta 1)
- CDC42 (cell division cycle 42)
- PSMD11 (proteasome 26S subunit, non-ATPase 11)
- OTX2 (orthodenticle homeobox 2)
- PNP (purine nucleoside phosphorylase)
- ATP6V1E1 (ATPase H+ transporting V1 subunit E1)
- TOMM7 (translocase of outer mitochondrial membrane 7)
- RPL7 (ribosomal protein L7)
- NDUFB1 (NADH:ubiquinone oxidoreductase subunit B1)
- SNRPE (small nuclear ribonucleoprotein polypeptide E)
- TIMMDC1 (translocase of inner mitochondrial membrane domain containing 1)
- RPS13 (ribosomal protein S13)
- CTH (cystathionine gamma-lyase)

Decreased expression (100):
- HMG20B (high mobility group 20B)
- CORO1B (coronin 1B)
- MED16 (mediator complex subunit 16)
- CCN2 (cellular communication network factor 2)
- PKMYT1 (protein kinase, membrane associated tyrosine/threonine 1)
- MAP7D1 (MAP7 domain containing 1)
- ZDHHC7 (zDHHC palmitoyltransferase 7)
- HES6 (hes family bHLH transcription factor 6)
- HGS (hepatocyte growth factor-regulated tyrosine kinase substrate)
- MRPL41 (mitochondrial ribosomal protein L41)
- ARHGEF1 (Rho guanine nucleotide exchange factor 1)
- CCDC85B (coiled-coil domain containing 85B)
- COL26A1 (collagen type XXVI alpha 1 chain)
- ALDH16A1 (aldehyde dehydrogenase 16 family member A1)
- TMC6 (transmembrane channel like 6)
- RAC3 (Rac family small GTPase 3)
- MID1IP1 (MID1 interacting protein 1)
- POLRMT (RNA polymerase mitochondrial)
- BCAT2 (branched chain amino acid transaminase 2)
- LIMD2 (LIM domain containing 2)
- TMEM129 (transmembrane protein 129, E3 ubiquitin ligase)
- GTPBP3 (GTP binding protein 3, mitochondrial)
- MTA1 (metastasis associated 1)
- FBXW5 (F-box and WD repeat domain containing 5)
- MPST (mercaptopyruvate sulfurtransferase)
- BCAR1 (BCAR1 scaffold protein, Cas family member)
- RBM42 (RNA binding motif protein 42)
- NDN (necdin, MAGE family member)
- METTL26 (methyltransferase like 26)
- UNC119 (unc-119 lipid binding chaperone)
- SLC33A2 (solute carrier family 33 member 2)
- TRABD (TraB domain containing)
- VASP (vasodilator stimulated phosphoprotein)
- TONSL (tonsoku like, DNA repair protein)
- BRAT1 (BRCA1 associated ATM activator 1)
- PIM3 (Pim-3 proto-oncogene, serine/threonine kinase)
- CHLSN (cholesin)
- POLD1 (DNA polymerase delta 1, catalytic subunit)
- CNOT3 (CCR4-NOT transcription complex subunit 3)
- COL4A2 (collagen type IV alpha 2 chain)
- BOP1 (BOP1 ribosomal biogenesis factor)
- U2AF2 (U2 small nuclear RNA auxiliary factor 2)
- DYNC2I2 (dynein 2 intermediate chain 2)
- FPGS (folylpolyglutamate synthase)
- PAK4 (p21 (RAC1) activated kinase 4)
- ANXA11 (annexin A11)
- HAPLN3 (hyaluronan and proteoglycan link protein 3)
- ZNF574 (zinc finger protein 574)
- SF3A2 (splicing factor 3a subunit 2)
- GRAMD1A (GRAM domain containing 1A)
- SPG21 (SPG21 abhydrolase domain containing, maspardin)
- DVL2 (dishevelled segment polarity protein 2)
- VPS51 (VPS51 subunit of GARP complex)
- DAPK3 (death associated protein kinase 3)
- ULK3 (unc-51 like kinase 3)
- HDAC5 (histone deacetylase 5)
- TM7SF2 (transmembrane 7 superfamily member 2)
- CERS4 (ceramide synthase 4)
- PODXL2 (podocalyxin like 2)
- H2AX (H2A.X variant histone)
- TRIP6 (thyroid hormone receptor interactor 6)
- THOP1 (thimet oligopeptidase 1)
- ZNF219 (zinc finger protein 219)
- CCL13 (C-C motif chemokine ligand 13)
- LPCAT1 (lysophosphatidylcholine acyltransferase 1)
- SORBS3 (sorbin and SH3 domain containing 3)
- MAP1S (microtubule associated protein 1S)
- LHPP (phospholysine phosphohistidine inorganic pyrophosphate phosphatase)
- AKR7A2 (aldo-keto reductase family 7 member A2)
- SLC4A2 (solute carrier family 4 member 2)
- TSEN54 (tRNA splicing endonuclease subunit 54)
- SLC75A1 (solute carrier family 75 member 1)
- HSPBP1 (HSPA (Hsp70) binding protein 1)
- CLUH (CLUH binding protein of NUMT mRNA)
- MRPS26 (mitochondrial ribosomal protein S26)
- TTYH3 (tweety family member 3)
- MED9 (mediator complex subunit 9)
- TEDC2 (tubulin epsilon and delta complex 2)
- R3HDM4 (R3H domain containing 4)
- NR2F6 (nuclear receptor subfamily 2 group F member 6)
- ENTREP3 (endosomal transmembrane epsin interactor 3)
- DDX54 (DEAD-box helicase 54)
- CENPV (centromere protein V)
- ATAD3A (ATPase family AAA domain containing 3A)
- MDFI (MyoD family inhibitor)
- INTS1 (integrator complex subunit 1)
- PRELID1 (PRELI domain containing 1)
- SLC38A10 (solute carrier family 38 member 10)
- PRXL2B (peroxiredoxin like 2B)
- ATP5F1D (ATP synthase F1 subunit delta)
- NHERF1 (NHERF family PDZ scaffold protein 1)
- KRT19 (keratin 19)
- CYBA (cytochrome b-245 alpha chain)
- HSF1 (heat shock transcription factor 1)
- ZNF672 (zinc finger protein 672)
- AGRN (agrin)
- TBCB (tubulin folding cofactor B)
- MGAT1 (alpha-1,3-mannosyl-glycoprotein 2-beta-N-acetylglucosaminyltransferase)
- PIN1 (peptidylprolyl cis/trans isomerase, NIMA-interacting 1)
- ATG4D (autophagy related 4D cysteine peptidase)

Set: Perturb_4881_KD_TP53_SRP131666
KD perturbation targeting TP53 in embryonic stem cell H9 cell line (Study accession: SRP131666) (PerturbAtlas)
